# SHQ1

Organism: Homo sapiens
Source: Harmonizome dataset CM4AI KOLF21J CRISPRi Gene Perturbation Atlas
Set type: gene perturbation
Association: gene-gene perturbation associations by differential expression of gene A following perturbation of gene B
Measurement: gene expression by RNA-seq

SHQ1, H/ACA ribonucleoprotein assembly factor. SHQ1 assists in the assembly of H/ACA-box ribonucleoproteins that function in the processing of ribosomal RNAs, modification of spliceosomal small nuclear RNAs, and stabilization of telomerase (see MIM 602322) (Grozdanov et al., 2009 [PubMed 19383767]).[supplied by OMIM, Dec 2010] (NCBI Entrez Gene Database, 55164)

Increased expression (286):
CLNK, ATP4A, DCLK3, ZNF524, F12, XIRP2, CA13, GDF15, CPZ, PDCD1LG2, TNFRSF13C, TSLIG3C, WFIKKN1, ATP6V1G2, TGM3, LOC390937, ZNF536, LIPT2-AS1, APCDD1, RNASEL, C1orf202, DNAJB2, ZNF584, MOB3A, CHGB,
OPLAH, PFKFB1, RIN2, SLC22A4, MAGEL2, SAPCD2, IQCC, DCAF4L1, OR2B6, HORMAD1, USF1, FGL1, JAG2, AKAP14, GPR162, ATG9B, ROBO4, EGFL6, HTR6, AKR1C2, MAGEA4, CD1D, BTN3A3, LRCH4, SYCP3,
HIPK4, B3GNT3, PTCHD4, OVCH1, SERTM1, NWD1, ZNF763, RAMP1, EMC8, ACRBP, SMCO2, SMC1B, OR2AJ1, NPSR1, KCNMB1, FBLN7, ARSF, REN, DTX3L, BRINP2, TRPV3, PCDH8, HCST, C2orf80, SPOCD1,
DRC10, ERVW-1, ST6GALNAC2, PNLIPRP2, PNLIPRP3, FIMP1, LMNTD2, LY6K, TRPA1, UBE2QL1, ZBTB25, PCCA, LGSN, GGTA1, PWWP3B, TMEM278, C17orf114, CIMAP3, GREP1, H3C4, CFAP73, JHY, PHETA2, TAMALIN, CFAP119,
CFAP77, VARS1, ZAR1L, SHC4, PABPC1L2B, OR2A14, MSX1, FAM43A, INO80B, GDA, PRB2, CCDC81, CES3, ARHGDIB, SCARA5, CFHR3, UPK3A, CCDC92, ADGRG1, ABHD15, MTMR11, MS4A13, OVOL1, CCR4, TMEM179,
SLC12A3, PRRT4, ARHGEF33, APOBEC4, RUNX3, TFEC, ALK, ELL3, CD177, NPIPB15, BAIAP3, PLCL1, PCDHGB2, SPTBN5, ITGA11, KLK5, CCL25, TMEM132B, PCDHGA1, ACBD4, APOB, TMEM187, TPPP2, CD200R1, ARL9,
MPZL2, LRRC36, STAB2, C17orf107, IGFBP3, TEX11, KLF2, KCNF1, HKDC1, FAM209B, APBB3, TMED3, FAM193B, NDNF, CBX4, SHISA8, CDHR1, RAD21L1, RNF112, CNTD1, KISS1, CDK20, IL1A, SERPINA5, CCDC183,
CXCR6, CYS1, SLC24A5, NELL1, PPP1R27, IL27, ADRA1D, MMAA, ACAN, ARR3, MAP1LC3B2, FOXO6, SGSH, CEND1, TTLL10, AREG, NLRP7, KIF12, ZNF396, IL17D, PHOX2A, UPK1B, PATL2, GRAPL, SNTN,
CD80, PFN4, NUTM2B, RGS8, ITLN2, ADGRD1, B9D2, PLAC1, TPTE2, CDH17, POU3F4, C18orf32, TRPM1, RASSF10, C1orf105, USP30, WBP2NL, TRMT44, FADS6, AMER3, DDX21, TNFRSF10C, ACYP2, GTPBP1, PHKG2,
SMG5, TPBG, TTF1, TMEM163, RALGAPA1, METTL17, MDGA2, MED7, RARB, ADAMTSL1, TLE5, C2CD4C, PPM1F, ZNF721, MPDU1, KIF4A, SNUPN, COXFA4, ANKRD23, FYCO1, TP53INP1, SMC6, ADCY10, LRAT, TMEM44,
M6PR, INTS11, PLGRKT, DCPH1, PRKCB, SNTB2, NMD3, MT2A, PXMP4, ZNF157, ULK2, AIDA, H2AC13, ARIH2, ERBIN, RUFY3, CNTN4, GTPBP3, SLC36A1, PDLIM1, PIGK, CHST11, GRM5, PREB, PROS1,
GLYATL2, TMC1, MPG, NACA, IGSF9B, PAIP2, RABL3, PILRB, NECTIN3, FGD4, LCTL

Decreased expression (167):
OGFR, ACVR1B, ESRP2, CCDC167, OSMR, ZNF225, ARRDC3, TMEM102, GSTK1, FAT2, ANGPTL1, MACROH2A1, NUP62CL, CACFD1, CBX6, AFAP1L2, SACK1E, WHR1, MANBA, PKD1, SLC37A4, NEK8, ACSS2, PATJ, LYPLA1,
CAPN5, CEP120, JUN, DNAH9, SMPD2, ARL6IP1, SERF1A, POLR1B, DGKG, DCDC2, FIBCD1, DPPA5, MANSC4, SLC5A10, HNRNPA1L2, MYO1H, NUDT19, FBXO6, PPP1R9B, DHX58, OGDHL, PNPLA4, CFAP52, ACSL1, E2F2,
MYH3, CAPN6, NHLH2, NFIB, CCNQ, CCNP, H4C6, MYOCD, DENND3, LOC102723564, SLC26A8, LRRC8E, ZNF17, TMEM144, C7orf78, TMEM59L, CACNA1G, C5orf58, MEDAG, TMEM238, CFAP90, PPP1R3E, KDM4D, MIEF2, MYCBPAP,
ZDHHC11B, APOM, RAI1, CYP2J2, NGF, CYP4Z1, CCDC181, PCDHA12, HLA-DQB1, BHLHA15, CALCOCO1, BAG1, NEIL1, MOB3C, CDCA7, AMACR, MED16, FBXW2, STAT2, PLCXD1, KDELR2, SUSD4, ANGEL1, ZNF300, SF3B4,
ZNF724, MIPOL1, MECP2, CYP4V2, IFFO2, DGAT1, CLK1, DDX52, DCTN1, ANAPC1, ZDHHC7, SIMC1, TST, SIN3B, THNSL1, PRKD1, MPV17, FAT4, SEMA3F, TCF3, LRRC69, BARD1, DPY19L3, GALNT18, NAALAD2,
TRIM11, LYPD3, ZBTB40, GALT, H2AC11, CPT1B, ZNF764, SEMA6C, RBP2, GOLGA8A, IFFO1, ZNF555, SLC25A14, GMDS, KAZN, ZBTB9, CNDP2, FASTKD4, BCCIP, KMT2D, AK4, SEC23IP, MTDH, TRIM37, ACO2,
DZIP1, PAPOLA, SLC25A33, CDC16, WDR77, ZNF200, ZNF384, ATP2C1, RAMAC, MGAT1, MTARC1, MRPS28, LAMB1, BRPF1, DBR1, NEMP2, HEATR6
